Organism: Homo sapiens
Source: Enrichr library Old CMAP
Set type: genes differentially expressed after treatment with a drug or compound
Resource: http://www.broadinstitute.org/cmap/

Up-regulated or higher (100):
ACO2 ADAM28 ADGB APBB2 ARHGAP44 ARNT ARTN ATN1 BTF3P11 C5AR1 CACNA1I CARD10 CCDC87 CCL27 CD163 CD22 CD38 CD74 CDHR2 COBLL1 COL16A1 CORO2B CRHR1 CST4 CTSG
CTSS CXXC4 CYP2E1 CYP2J2 CYP4F8 DAGLA DGKB DKFZP434C153 DPF3 EDNRA EFNB3 ELAC2 EPHB1 EPS15L1 ESR1 FEZ1 FGFR2 FOXO4 GNG4 GPC3 GRM8 HAMP HNRNPA3P1 HSD17B3 HTR1D
ICA1 IGKV4-1 IL1RN IL2 KPLCE KRTAP2-4 LILRA4 LMO2 LOC100288178 LOC100293559 LRP1 MCF2L MEG3 MRNIP NCR2 NIN NR2E3 OCA2 OMG ONECUT1 PAX2 PDE10A PDE4B PLCB1 PRAF2
PTPN1 RARRES2 REM1 RFC1 RGS6 RNF126P1 RPL23AP53 RPS6KA6 RUNX1 SLC6A16 SPAG8 TBL1Y TCL6 TEF TK2 TNFRSF9 TP53I11 TTLL1 TYRP1 UTS2 WNT16 YBX2 ZFHX3 ZNF117 ZNF688

Down-regulated or lower (100):
ADAM15, ADAMTS3, ADCY6, AGPAT3, ANAPC10, ANKRA2, APOL6, ASPSCR1, BANK1, BCAS4, BTBD8, C1R, CARHSP1, CEP290, CEP295, CEPT1, CSGALNACT2, CWF19L1, CXCL6, DNAJC3, DNAL4, EIF2S3, ENTPD5, EPPK1, GALNT14,
GATC, GPALPP1, GPRASP3, GSTCD, GTF2I, H1-4, H4C3, HAUS6, HERC4, HROB, IFI6, IRAK4, JMJD4, KDM5A, KIRREL1, LACTB2, LIAS, LMBR1L, LMNB1, LOC729806, LYPLA1, MB, MKNK2, MRPL52, MTMR6,
NRTN, NTSR1, OARD1, OSTM1, PBLD, PDP1, PLEKHA2, PMS2P11, POLR2J2, POMT2, PRKAA2, PRKAB2, PRR7, PTK6, RASSF8, RFX7, RHOBTB1, RPP25, RPS14P3, RSRC1, SIGLEC15, SLC1A3, SLC35F6, SLC46A3, SMAD5,
SMG1, SMNDC1, SNX10, SPIDR, SPIN1, SYNC, TAF15, TEAD1, THBS3, TMEM209, TNFRSF14, TRAPPC6A, TTF2, TXLNG, VCPKMT, WWC2, XPNPEP3, ZBTB10, ZBTB24, ZNF112, ZNF124, ZNF350, ZNF551, ZNF623, ZNF675

Set: levonorgestrel-4269
